# milrinone-5856

Organism: Homo sapiens
Source: Harmonizome dataset CMAP Signatures of Differentially Expressed Genes for Small Molecules
Set type: small molecule perturbation
Association: gene-small molecule associations by differential expression of gene following small molecule perturbation
Measurement: gene expression by microarray

Increased expression (98):
ACSBG1, AKAP8L, ANXA10, ARHGAP44, ARRB2, ASMTL, BMP8B, BRD4, CA5B, CACTIN, CCDC170, CD1A, CD200, CHRNB2, CHST5, CNOT4, COBL, COL2A1, CWF19L1, CXCL13, DNAJA4, DPF3, DSTYK, DZIP3, EFNB3,
EGFR, ERAP1, ESR1, FBLN1, FBXO21, FMO5, GCNT2, GHRHR, GLUL, GRIA3, GSTT4, HIC2, HMGN5, HNRNPU, IGFBP5, ISG20, ISG20L2, ITPR2, KHDRBS1, KMO, LILRA2, LIMK2, LRP1, LRP6, LTBP4,
MAPT, MEFV, MTCP1, MYL4, NF1, NRXN3, NT5M, OBSL1, P2RY4, PADI2, PARM1, PATJ, PCSK2, PLA2G6, PLCH1, POU3F2, PRKCI, PROC, PRSS8, QKI, R3HDM1, RAD50, RARA, RASGRP2, RNGTT,
RUNX1, SAA4, SCN10A, SLA, SLC68A1, SLC7A1, SOCS7, SOSTDC1, SOX4, SPINK5, STK17A, TACC1, TNFAIP2, TNFRSF25, TOX, TXNRD2, UNC5C, UNC93B1, USP5, ZER1, ZNF358, ZNF362, ZNF606

Decreased expression (99):
AAAS, ALG12, ANAPC2, AP3M2, APH1B, APOL6, ARAF, ATP10D, BAK1, BDH1, C5, CCNT1, CDK3, CEP70, CLCN2, CNKSR1, CRABP2, CRELD1, DCAF17, DDB2, DHX38, DLL3, DNAJB14, EEF2KMT, ERMAP,
FAAP24, GALNT14, GAMT, GLCE, GMIP, H2AC18, H2AC25, H3C8, HAMP, IFNA14, IPPK, IRF2, KCTD15, KDM5C, KIF13B, LOC730101, LRRC15, MAP9, MAST3, MGAT4A, MICAL3, MOXD1, NOTCH1, NPM3, NRAS,
NXPE3, ODF2, ORAI3, PARP16, PHC1, PHKG2, PHLDA3, PIEZO1, POLM, POLR3D, PRSS16, RAB3A, RASSF8, RNF122, RNF170, RPL10L, RUFY2, SCN1B, SCPEP1, SEMA4D, SIRT2, SLC29A2, SLC67A1, SNIP1, SNTA1,
SOD3, SPSB1, STEAP3, TAF15, TAGLN3, TBL3, TEDC2, TMEM156, TMEM209, TMOD3, TNFRSF14, TNFSF13, TRDMT1, TTBK2, TUBGCP5, TUT1, TWSG1, URM1, ZBED1, ZBTB48, ZHX2, ZNF134, ZNF408, ZNF552
